Organism: Homo sapiens
Source: Enrichr library HDSigDB Human 2021
Set type: gene signatures collected for Huntington's disease research
Resource: https://www.hdinhd.org/

Genes (129):
AHI1 ALKBH1 ALKBH7 AP5M1 ARHGAP11A ARL15 ARPP19 ARSG ARSK ATF7IP ATP6V1A AVP BAG6 BBS9 BNIP2 BRD9 CACNA1D CASP9 CCDC107 CCDC148 CDCA2 COQ7 CPT2 CPXM1 CTNNA2
DCLRE1A DIP2B DLK1 DYNC1I2 EML1 EXOC5 EXT2 FARP1 FERMT2 GPR108 H2AC4 H2AC7 H2AC8 H2BC10 H2BC13 H2BC21 H2BC4 H2BC5 H2BC6 H2BC7 H2BC8 H3C13 H3C14 H3C15 HDAC5
HOXC9 HUWE1 HYDIN KCTD9 LRP2 LRP8 LRRC28 LRRC41 MPHOSPH6 MRPL1 MRPL3 NAA15 NAA50 NHLRC2 NPHP4 NPR3 NPY1R NR4A3 NRF1 NUDT18 OCA2 ODAD2 OTX1 PAGR1 PARG
PBX2 PCDHB13 PCDHB8 PER3 PIGM PKP4 POLR1C PPP2R3A PRDM7 PRDM9 PRPF31 PSD4 PTGDS QKI RANBP2 RANBP3 RMRP RPL14 RPL32 RRN3 RRN3P2 SIAE SLC16A6 SLC8A2 SLIRP
SMARCC2 SMIM20 SPA17 SPATC1 SPATC1L SPCS3 SPRED2 SRFBP1 SYNGAP1 TCP11L2 TFPT THAP7 TRIP13 TTC23 TXLNG UBA1 UQCRC2 UQCRH UQCRHL USP30 WBP1L XK YAE1 YAP1 YIPF3
ZNF362 ZNF646 ZNF668 ZNHIT2

Set: Locuses With Decreased DNA Methylation In Parietal Lobe Of HD Vs Control GSE72778
Study: GSE72778
